Gene list: Paired hescs efficiencies encoding ko, PMC5032288 (Table1)
Species: Homo sapiens
Database: Enrichr library Table Mining of CRISPR Studies
Study: PMC5032288
Set type: hits from tables of published CRISPR screens

Genes (14):
- MEIS2 (Meis homeobox 2)
- SP8 (Sp8 transcription factor)
- NF1 (neurofibromin 1)
- TP53 (tumor protein p53)
- SHISA3 (shisa family member 3)
- BHLHE40 (basic helix-loop-helix family member e40)
- DDIT4 (DNA damage inducible transcript 4)
- CTNNB1 (catenin beta 1)
- ADM (adrenomedullin)
- SLC2A3 (solute carrier family 2 member 3)
- MAF (MAF bZIP transcription factor)
- ASCL1 (achaete-scute family bHLH transcription factor 1)
- FOXG1 (forkhead box G1)
- SMAD3 (SMAD family member 3)
